# NFATC3 OE MOUSE GSE58960 CREEDSID GENE 1416 DOWN

Organism: Mus musculus (genes given as human orthologs)
Source: ChEA3 benchmark signatures
Content: genes that go down after a single transcription factor is knocked out, knocked down or overexpressed (GEO study)

Genes (267):
RPL38 LEFTY1 TWF2 ACTR6 UBA2 ZIC5 REST HEXB SMYD2 URI1 BASP1 BRCA2 ELOB SUGT1 IARS1 TXNIP CYC1 PARK7 SARS1 HSPE1 UBR7 SOD2 SLC7A3 MYO10 RBMXL1
AVPI1 PIN1 AIFM1 SDHB FSCN1 MAGOH NME2 UPF3B STOML2 ATP5PF CEP55 VPS35 PPDPF HAX1 CTNNB1 XRCC5 ACADM PSMA2 DMRT1 SAP30 PTGES3 CCT5 PSMC2 NUP88 SUCLG1
PSMB6 AK2 SSR2 ERH WFDC2 RSL1D1 SAMM50 DPPA2 AKAP12 KDM3A U2AF1 H2AZ2 CTCF SRP19 DCAF13 NOP58 RPL41 PHB2 MT2A DENND2C NOP56 AIMP1 WTAP CCND1 KANK2
SLIRP NDUFS7 AARD GSTA4 GGA2 G3BP2 MRPS28 PSMB2 TXNDC17 ENAH POLR2I PPA2 VIM RPA1 HSP90AB1 NDUFA13 EMG1 EDF1 CD24 EIF1 EIF4EBP1 MYL11 DNAJC8 ACTN3 UBA52
GPX4 PRDX6 ECT2 EWSR1 KLF10 NR0B1 RPL11 MCM6 LGALS3 PCOLCE2 PYCR2 RPLP2 LEFTY2 NIPSNAP1 TSR1 ABRACL IFITM3 FAU NGDN PIR VDAC2 ADGRE5 CHORDC1 PSMD3 ATP6V0D1
PCNA SCPEP1 RNF125 RANBP1 SNHG8 NOP10 BIRC5 SUMO2 MT1A SOD1 CASP8AP2 MAP1LC3B CISD3 EIF3G RCC2 NUDC KLF2 KAT2B CHCHD10 SHCBP1 HPRT1 PFDN6 CACYBP HSPA4 LRRC34
CSRP2 NDUFA7 AK7 STMN1 SNRPF CKS2 SALL1 ANAPC13 RPL36AL MCM3AP MORC1 FBXO5 GRN TCEA3 PRDM14 NDUFV3 HNRNPU VBP1 CDC5L DUSP9 CHCHD2 GLI2 MSH6 TOB1 GSTP1
PNO1 PHLDA2 MREG C1QBP SRM PALD1 PAM16 TOMM22 IER2 ZFP42 SMIM14 LBR CLPP GABPA TMEM160 NDUFA9 POLR1F UPP1 LYAR PARP2 ATF1 KLF4 SOX2 IFITM1 EZH2
LARS1 ADSL HINT1 MAT2A EED CENPV NHP2 ATP5MC1 NUP93 VDAC1 ATP5PD CBR3 RFC5 XPNPEP1 LAGE3 MARS1 INHBB NDUFB3 SNU13 RPL28 EIF4A1 DPY30 TOMM5 RPS4XP3 WDR3
PSMA4 H3-3A NDUFA5 NANOG BCCIP RPL22 SUMO1 PSMB5 LIG1 PHC1 NDUFS2 SIRT1 UQCR11 DNAJB6 TET2 COX7A2 L1TD1 PSMB7 EIF4E2 CGGBP1 CFDP1 CKB LAP3 ZNHIT6 PPIA
RPS15 NARS1 NDUFS5 SENP3 NDUFV1 OOEP UBE2S IFITM2 WSB1 HCK CAPNS1 NDUFA6 FIG4 FUBP3 TUBA4A POU5F1 ERAS
